Gene set: Irinotecan_SW 1271
Species: Homo sapiens
Database: Harmonizome dataset Tahoe Therapeutics Tahoe 100M Perturbation Atlas
Description: Irinotecan perturbation in SW 1271 cell line (Tahoe Therapeutics)
Set type: drug perturbation
Association: gene-drug perturbation associations by differential expression of gene following drug perturbation
Measurement: gene expression by RNA-seq

Increased expression (100):
ZSWIM6 HIVEP2 SMAD3 SMYD3 CD44 INTS6 ABL2 DST AHNAK PALM2AKAP2 TAS2R14 CRIM1 MACF1 GOLGB1 IL6ST ASPH HMGA2 MBD5 TRIO SAMD4A BICD1 IMMP2L SVIL FMNL2 PPP6R3
SQSTM1 FBXL7 NAV3 HDAC9 HNRNPU DCBLD2 SMURF2 ANO6 BIRC3 SCAPER SH3KBP1 ZEB1 HNRNPH1 CLIP1 ZNF638 AKAP13 SIK2 ARHGEF12 SPTAN1 UBE2E2 ATM TLE4 LPP AEBP2 HSPA8
SDCCAG8 ARL15 TRPC1 OXSR1 EXOC4 ASAP1 JARID2 SIK3 CD55 BRIP1 PMEPA1 JMJD1C SEMA3C DDX10 EXT1 IFIT2 NBEA PCCA ERCC6L2 PLCB4 FNDC3B ZBTB20 HSP90AA1 RASAL2 SPIDR
SIPA1L1 BRD2 PRR16 TXNIP VMP1 SUMF1 TTC19 RSRC1 TEAD1 EIF4G2 CAB39 NFAT5 CCNH ZFAND3 TTC17 ZKSCAN1 ATXN1 PHF3 IGF1R EPB41L2 WDR70 BHLHE40 WWTR1 ZNF655 DSCAM

Decreased expression (100):
GAPDH, VIM, TMSB10, ERO1A, PTMA, HILPDA, IGFBP3, MT2A, NAMPT, NDRG1, SETD5, FTH1, SLC2A3, UGCG, RBPJ, RPLP1, POTEF, TPM4, PDGFA, BASP1, ANKRD37, ZNF292, AKAP12, SPAG9, SNX14,
PDPK1, LOC112694756, LDHA, LRRFIP1, TMEM123, IGF2, SEPTIN7, PKM, SRSF11, S100A9, NUP58, PFN1, ZMYND8, TBK1, SEC24A, RPL23, GOLGA2, COG5, RNASEH2A, HELZ, SREK1, UBA6, BSG, IER3, NUCKS1,
NGLY1, EEF2, VDAC1, POLR2A, WASF2, P4HA1, SLCO4A1, BIRC6, RICTOR, ACTR2, PHLDA1, GPRC5A, ATP13A3, SGO2, P4HB, GLG1, CALU, NR3C1, PABPC1, RPL32, INSIG1, SLC25A36, RAI1, TOMM20, BAZ2A,
IKBIP, RPLP0, ZBTB10, PAFAH1B1, RPS23, PPDPF, CDKAL1, ZNF207, CCNI, WDR45B, EPAS1, DNER, EIF1, LDHB, SEMA4B, COPB1, EIF2S2, ARID2, GARS1, PDS5B, PREPL, RPL7, LGALS1, CBFA2T2, TAF1D
